# Tubulin inhibitor 6_RKO

Organism: Homo sapiens
Source: Harmonizome dataset Tahoe Therapeutics Tahoe 100M Perturbation Atlas
Set type: drug perturbation
Association: gene-drug perturbation associations by differential expression of gene following drug perturbation
Measurement: gene expression by RNA-seq

Tubulin inhibitor 6 perturbation in RKO cell line (Tahoe Therapeutics)

Increased expression (100):
- FRMD6 (FERM domain containing 6)
- HDAC9 (histone deacetylase 9)
- SEMA3A (semaphorin 3A)
- ABL2 (ABL proto-oncogene 2, non-receptor tyrosine kinase)
- ACTG1 (actin gamma 1)
- HMGA2 (high mobility group AT-hook 2)
- NAV3 (neuron navigator 3)
- ZNF438 (zinc finger protein 438)
- ARHGAP22 (Rho GTPase activating protein 22)
- NABP1 (nucleic acid binding protein 1)
- EXT1 (exostosin glycosyltransferase 1)
- SAMD4A (sterile alpha motif domain containing 4A)
- FRMD4A (FERM domain containing 4A)
- HSP90B1 (heat shock protein 90 beta family member 1)
- RPS12 (ribosomal protein S12)
- INTS6 (integrator complex subunit 6)
- ZEB1 (zinc finger E-box binding homeobox 1)
- ZSWIM6 (zinc finger SWIM-type containing 6)
- DGKI (diacylglycerol kinase iota)
- ASAP2 (ArfGAP with SH3 domain, ankyrin repeat and PH domain 2)
- HERC4 (HECT and RLD domain containing E3 ubiquitin protein ligase 4)
- TPT1 (tumor protein, translationally-controlled 1)
- FNIP1 (folliculin interacting protein 1)
- WNT2B (Wnt family member 2B)
- RCOR1 (REST corepressor 1)
- IMMP2L (inner mitochondrial membrane peptidase subunit 2)
- RPS3 (ribosomal protein S3)
- AGO2 (argonaute RISC catalytic component 2)
- EIF3A (eukaryotic translation initiation factor 3 subunit A)
- SGMS2 (sphingomyelin synthase 2)
- GPATCH2L (G-patch domain containing 2 like)
- NAV2 (neuron navigator 2)
- GFPT2 (glutamine--fructose-6-phosphate transaminase 2)
- IARS1 (isoleucyl-tRNA synthetase 1)
- PTPRG (protein tyrosine phosphatase receptor type G)
- HNRNPA1 (heterogeneous nuclear ribonucleoprotein A1)
- SLC20A2 (solute carrier family 20 member 2)
- SND1 (staphylococcal nuclease and tudor domain containing 1)
- RAD51B (RAD51 paralog B)
- EIF4G3 (eukaryotic translation initiation factor 4 gamma 3)
- FKBP15 (FKBP prolyl isomerase family member 15)
- PPP1R15A (protein phosphatase 1 regulatory subunit 15A)
- MAPKAP1 (MAPK associated protein 1)
- P4HB (prolyl 4-hydroxylase subunit beta)
- PBX3 (PBX homeobox 3)
- GOLGA2 (golgin A2)
- BPTF (bromodomain PHD finger transcription factor)
- RPL35A (ribosomal protein L35a)
- HIVEP2 (HIVEP zinc finger 2)
- EXOC4 (exocyst complex component 4)
- JMJD1C (jumonji domain containing 1C)
- LARP4B (La ribonucleoprotein 4B)
- HM13 (histocompatibility minor 13)
- PCNX4 (pecanex 4)
- MCTP1 (multiple C2 and transmembrane domain containing 1)
- VPS13B (vacuolar protein sorting 13 homolog B)
- GDI2 (GDP dissociation inhibitor 2)
- AKAP9 (A-kinase anchoring protein 9)
- CAPRIN2 (caprin family member 2)
- ARIH1 (ariadne RBR E3 ubiquitin protein ligase 1)
- GBE1 (1,4-alpha-glucan branching enzyme 1)
- CAST (calpastatin)
- SP100 (SP100 nuclear body protein)
- GOLGB1 (golgin B1)
- ANKRD17 (ankyrin repeat domain 17)
- SMYD3 (SET and MYND domain containing 3)
- IQCJ-SCHIP1 (IQCJ-SCHIP1 readthrough)
- NFAT5 (nuclear factor of activated T cells 5)
- AEBP2 (AE binding protein 2)
- RAB7A (RAB7A, member RAS oncogene family)
- SETX (senataxin)
- FNDC3B (fibronectin type III domain containing 3B)
- SEC24D (SEC24 homolog D, COPII component)
- DDR2 (discoidin domain receptor tyrosine kinase 2)
- UBAP2 (ubiquitin associated protein 2)
- TMED3 (transmembrane p24 trafficking protein 3)
- DNAJC5 (DnaJ heat shock protein family (Hsp40) member C5)
- SCFD1 (sec1 family domain containing 1)
- MTHFD2L (methylenetetrahydrofolate dehydrogenase (NADP+ dependent) 2 like)
- EEF1A1 (eukaryotic translation elongation factor 1 alpha 1)
- DENND1A (DENN domain containing 1A)
- SQSTM1 (sequestosome 1)
- PGM3 (phosphoglucomutase 3)
- PITPNC1 (phosphatidylinositol transfer protein cytoplasmic 1)
- RPL13A (ribosomal protein L13a)
- GOSR2 (golgi SNAP receptor complex member 2)
- CLIP1 (CAP-Gly domain containing linker protein 1)
- RPL26 (ribosomal protein L26)
- MSH4 (mutS homolog 4)
- RALY (RALY heterogeneous nuclear ribonucleoprotein)
- N4BP2L2 (NEDD4 binding protein 2 like 2)
- EIF4B (eukaryotic translation initiation factor 4B)
- PMM2 (phosphomannomutase 2)
- ZCCHC7 (zinc finger CCHC-type containing 7)
- TAS2R14 (taste 2 receptor member 14)
- CMIP (c-Maf inducing protein)
- PUM3 (pumilio RNA binding family member 3)
- FHIT (fragile histidine triad diadenosine triphosphatase)
- TRIP12 (thyroid hormone receptor interactor 12)
- EPC2 (enhancer of polycomb 2)

Decreased expression (100):
- ITGB1 (integrin subunit beta 1)
- MT2A (metallothionein 2A)
- UBC (ubiquitin C)
- TMSB10 (thymosin beta 10)
- SERPINE1 (serpin family E member 1)
- SMURF2 (SMAD specific E3 ubiquitin protein ligase 2)
- GAPDH (glyceraldehyde-3-phosphate dehydrogenase)
- TXNRD1 (thioredoxin reductase 1)
- EEF2 (eukaryotic translation elongation factor 2)
- JUN (Jun proto-oncogene, AP-1 transcription factor subunit)
- HMGA1 (high mobility group AT-hook 1)
- RPL8 (ribosomal protein L8)
- PKM (pyruvate kinase M1/2)
- STC1 (stanniocalcin 1)
- UPP1 (uridine phosphorylase 1)
- RBPJ (recombination signal binding protein for immunoglobulin kappa J region)
- RPS27A (ribosomal protein S27a)
- ELL2 (elongation factor for RNA polymerase II 2)
- RPLP1 (ribosomal protein lateral stalk subunit P1)
- PTMA (prothymosin alpha)
- AHNAK (AHNAK nucleoprotein)
- PRRC2C (proline rich coiled-coil 2C)
- FTL (ferritin light chain)
- RPL23 (ribosomal protein L23)
- PTK2 (protein tyrosine kinase 2)
- LOC112694756 (uncharaterized LOC112694756)
- RTN4 (reticulon 4)
- USP3 (ubiquitin specific peptidase 3)
- RPL32 (ribosomal protein L32)
- TOP1 (DNA topoisomerase I)
- TPD52 (tumor protein D52)
- TIMP1 (TIMP metallopeptidase inhibitor 1)
- PDIA3 (protein disulfide isomerase family A member 3)
- UBR5 (ubiquitin protein ligase E3 component n-recognin 5)
- PFN1 (profilin 1)
- MAP4K5 (mitogen-activated protein kinase kinase kinase kinase 5)
- RPS19 (ribosomal protein S19)
- NAMPT (nicotinamide phosphoribosyltransferase)
- CAPN2 (calpain 2)
- C2CD2 (C2 calcium dependent domain containing 2)
- KDM3A (lysine demethylase 3A)
- EIF4A1 (eukaryotic translation initiation factor 4A1)
- POLR2A (RNA polymerase II subunit A)
- FOSL1 (FOS like 1, AP-1 transcription factor subunit)
- ZFP36L1 (ZFP36 like 1 zinc finger CCCH-type)
- UAP1 (UDP-N-acetylglucosamine pyrophosphorylase 1)
- HSP90AB1 (heat shock protein 90 alpha family class B member 1)
- RPS21 (ribosomal protein S21)
- CD44 (CD44 molecule (IN blood group))
- RPS6 (ribosomal protein S6)
- PGK1 (phosphoglycerate kinase 1)
- PRKDC (protein kinase, DNA-activated, catalytic subunit)
- ERO1A (endoplasmic reticulum oxidoreductase 1 alpha)
- RBM25 (RNA binding motif protein 25)
- MATR3 (matrin 3)
- RAD21 (RAD21 cohesin complex component)
- ENO1 (enolase 1)
- PHIP (PHIP subunit of CUL4-Ring ligase complex)
- S100A9 (S100 calcium binding protein A9)
- TRIO (trio Rho guanine nucleotide exchange factor)
- ATAD2 (ATPase family AAA domain containing 2)
- FOXO3 (forkhead box O3)
- RPS24 (ribosomal protein S24)
- HSPA5 (heat shock protein family A (Hsp70) member 5)
- RPS5 (ribosomal protein S5)
- RBM39 (RNA binding motif protein 39)
- ANTXR2 (ANTXR cell adhesion molecule 2)
- FLNB (filamin B)
- CAPZA1 (capping actin protein of muscle Z-line subunit alpha 1)
- SNX9 (sorting nexin 9)
- SRPK2 (SRSF protein kinase 2)
- KMT2C (lysine methyltransferase 2C)
- STAT1 (signal transducer and activator of transcription 1)
- PNISR (PNN interacting serine and arginine rich protein)
- UBA6 (ubiquitin like modifier activating enzyme 6)
- CTNNB1 (catenin beta 1)
- NOP58 (NOP58 ribonucleoprotein)
- TPX2 (TPX2 microtubule nucleation factor)
- GNAS (GNAS complex locus)
- HSPD1 (heat shock protein family D (Hsp60) member 1)
- HNRNPU (heterogeneous nuclear ribonucleoprotein U)
- PPP2R2A (protein phosphatase 2 regulatory subunit Balpha)
- FHL2 (four and a half LIM domains 2)
- G0S2 (G0/G1 switch 2)
- LAMB3 (laminin subunit beta 3)
- UBE2K (ubiquitin conjugating enzyme E2 K)
- CNOT2 (CCR4-NOT transcription complex subunit 2)
- LDHB (lactate dehydrogenase B)
- ZNF292 (zinc finger protein 292)
- RNF145 (ring finger protein 145)
- PPP1CC (protein phosphatase 1 catalytic subunit gamma)
- PRKRIP1 (PRKR interacting protein 1)
- XPO1 (exportin 1)
- MAP3K2 (mitogen-activated protein kinase kinase kinase 2)
- TPM4 (tropomyosin 4)
- TMEM123 (transmembrane protein 123)
- NUCKS1 (nuclear casein kinase and cyclin dependent kinase substrate 1)
- TAF1D (TATA-box binding protein associated factor, RNA polymerase I subunit D)
- PALM2AKAP2 (PALM2 and AKAP2 fusion)
- NIPBL (NIPBL cohesin loading factor)
